Organism: Homo sapiens
Source: Enrichr library RNAseq Automatic GEO Signatures Human
Set type: genes differentially expressed between conditions of a GEO RNA-seq study

Up-regulated or higher (250):
ABCA1, ABCG1, ABHD17C, ABL1, ACKR3, ADAM19, ADAMTS7, ADGRG1, ADM2, AHNAK2, ANPEP, APLN, APOL1, ARHGEF10L, ASNS, ATOH8, ATP5MC2, AXL, BBC3, BCL3, BCL6B, C1R, C1RL, C1S, C2CD4A,
C2CD4B, C3, CADM4, CCDC80, CCL2, CD200, CD74, CD93, CDKN1A, CEBPD, CEMIP, CFB, CGNL1, CHAC1, CHI3L1, CLDN11, CLDN5, CMTM3, CMTM7, CNTNAP1, COL18A1, COL4A1, COL4A2, COL5A1, COLGALT1,
COTL1, CPD, CSF1, CSF2, CSF2RB, CSF3, CTHRC1, CTSH, CX3CL1, CXCL1, CXCL16, CXCL2, CXCL5, CXCL6, CXCL8, CYP27A1, DAGLA, DBN1, DDIT4, DENND2B, DHRS3, EBI3, EEF1A1, EEF1D, EFNA1,
EFNB1, F2RL1, FAM89B, FN1, FRMD4A, FTH1, FTL, GBP2, GBP4, GDF15, GLCE, GLIPR1, GOLGA2P7, GRK5, HAPLN3, HAS3, HCLS1, HLA-A, HLA-B, HMGA1, HMOX1, HOMER3, ICAM1, ICAM2, IFI30,
IKBKE, IL32, IL33, IL34, IL3RA, IL6, IRF1, IRF2BPL, ITGA9, ITPKB, JAG1, JAK3, JUN, KDM6B, KDR, KIF17, KNOP1, LAMC2, LGALS1, LGALS9, LIMD2, LIMK2, LITAF, LOX, LRG1,
LST1, LTB, LYN, MAML2, MAN1C1, MARCKSL1, MCAM, MCHR1, MDK, MED24, METRN, MEX3A, MFGE8, MMP11, MMP2, MRC2, MRGPRX3, MYLK, MYO1B, NAV2, NDRG4, NFKBIA, NFKBIZ, NINJ1, NINL,
NOP53, NRP1, NUPR1, OCIAD2, OLFM1, OR2I1, P4HA2, PAPLN, PBXIP1, PCDH7, PDLIM4, PHGDH, PHLDA1, PIK3C2B, PLA1A, PLA2G4C, PLIN2, PLPP2, PLPP3, PLXNB1, POU2F2, PRCP, PRSS23, PSTPIP2, PTGFRN,
PTX3, PXDN, RAC2, RALGDS, RARRES2, RBM38, RIPK2, RIPOR3, RNF144A, ROBO3, RPL35A, RPS19, RPS28, RPS3, RPS7, SAMD14, SELE, SELENOH, SELENOM, SEMA6B, SERPINE1, SERPINE2, SESN2, SH3BP5, SH3PXD2A,
SH3TC1, SLC12A2, SLC3A2, SLC43A2, SLC7A11, SLFN5, SMAD3, SNCAIP, SNHG32, SNN, SOCS1, SOD2, SOX4, SP6, SPNS2, SPOCK1, SQSTM1, SRC, ST6GAL1, STAB1, STAP2, STC2, STUM, SVIL, TAPBP,
TCIM, TGFBI, TLR2, TMEM273, TNFAIP2, TNFAIP3, TNFRSF4, TNFSF10, TNFSF18, TNIP1, TRAF3IP2, TRIM22, TSPAN15, TSPAN18, TXNIP, UBD, UBXN1, UNC5B, VWA1, YIPF5, YPEL1, ZC3H12A, ZNF385D, ZNF618, ZNF71

Down-regulated or lower (250):
PAPSS2, LRP8, NTN4, LIFR, FAR2P2, FBLN2, INPP4B, TMEM50A, MSMO1, ALDH1A3, MTCL1, OTOF, CD9, RSU1, HYAL1, PDE3A, LIMA1, LMO7, NEDD9, LMCD1, HERC2P2, HLX, PDE4B, PDE5A, MAP2,
RFK, HSP90B1, ZHX3, NUAK1, TGFB2, WWTR1, AEBP2, COLEC12, CYP51A1, CTNNB1, BTBD3, ASRGL1, ALDH1A1, CA2, ABCA4, AC093724.2, MFAP3L, TPD52, PDIA6, HIF3A, RBMS2, SNCA, SPRY1, MAN1A1, SRPX,
HBEGF, PPARG, ACKR2, KLF2, SERPINB9, HYOU1, IGF2, SLC35G2, TRIL, NEK7, HOXD9, AC112198.1, KCND3, CCDC74A, MTMR10, CCN1, SGK1, ACE, RAMP3, CERS6, GNG11, PARD3B, ANGPT2, CCN2, PPFIBP1,
CTSL, LRP6, CXCL12, MTHFD1L, MMRN1, TMOD2, HERC1, SLC2A12, SLCO2A1, FST, XPO6, TNS1, CREB3L2, ART4, SCD, RASSF2, PRICKLE1, ZNF704, SPAAR, UGCG, CEACAM1, ADIPOR2, DCLK1, HSD17B12, GHR,
FADS1, CNN3, NOX4, CD55, ALDH3A2, INSIG1, ESM1, PDE2A, ADGRG6, CTDSPL, HSD17B2, ADAMTS6, SCNN1B, ACAT1, CD302, EFEMP1, PTPRE, CD38, CLEC4M, ITPRIP, DEGS1, NECTIN3, TBC1D4, MGLL, HMGCR,
LYVE1, TC2N, LTBP4, LAMP3, DHCR24, KDELR2, SQLE, KLF5, ACAT2, PLPP1, SPCS3, LDLR, TTC39B, STARD4, SORBS2, AHNAK, ATP11B, EDNRB, TM4SF18, ARHGAP21, ITPRID2, GFRA1, SLC1A1, FGF2, GFPT1,
SEMA3A, LRP11, SESN3, MDFIC, AK5, TNXB, LRRC8C, TSPAN7, ELAPOR2, INKA2, REEP5, EMP1, DHCR7, WRN, PDP1, HMGCS1, CEMIP2, ACACA, GBE1, PDIA4, MYADM, FAR2P3, MCTP2, EBP, VKORC1L1,
STOM, DUSP1, TFPI, DDAH1, DTX4, TINAGL1, FNDC3A, CD226, ATP11A, SYNM, RCSD1, LRRC1, PKHD1L1, COL8A1, IL13RA1, HTR1B, RAPGEF4, INHBB, ADRB1, HOXD8, EXOC6, FDFT1, ANKRD50, CUBN, SARAF,
HSPA5, ALCAM, RDH10, FKBP5, SOCS2, PDK4, SEH1L, ITGB3, DIAPH3, ARFGEF3, CDK2AP1, FADS2, GNA14, PTPN18, ADIRF, RAB11FIP1, KDELR3, CLU, ITGB4, NEXN, PGRMC2, ARL15, GALNT15, S100A10, HERC2P3,
KCNIP1, INSIG2, PPP1R3B, ADSS2, PLSCR4, HEG1, SEMA3C, PHF10, CRIM1, DIMT1, PTPRM, AMD1, POGLUT3, IDI1, RDH11, HERC2P9, BHLHE40, EEF2K, OPN3, SH3BGRL2, AKAP12, ARL1, USP48, NEO1, MSRB3

Gene list: Mdk Conditioned Media Lec GSE94549 3
Study: GSE94549
